# SBI-0640756_SW1417

Organism: Homo sapiens
Source: Harmonizome dataset Tahoe Therapeutics Tahoe 100M Perturbation Atlas
Set type: drug perturbation
Association: gene-drug perturbation associations by differential expression of gene following drug perturbation
Measurement: gene expression by RNA-seq

SBI-0640756 perturbation in SW1417 cell line (Tahoe Therapeutics)

Increased expression (100):
PTMA, FTH1, SEMA3B, HSP90AB1, AKAP12, RPS3, EPS8, CEACAM1, RPS6, STT3B, TOP1, PPP1R15A, MATR3, ERBIN, RPL4, ZNF292, TMSB10, CTNNB1, MKI67, RPL18, BHLHE40, TOMM20, HSP90B1, EIF1, EPCAM,
RPL12, RPS12, HLA-A, RPL13A, HNRNPU, SNX9, ITGB1, CALM2, B4GALT5, GCC2, ABTB2, DCBLD2, ENO1, TGFA, FTL, MED13L, KRT19, STAU1, PIAS1, RPS2, RPL35A, LOC112694756, RPL37A, PFKFB3, PLAUR,
EEF2, TMEM41B, RPL36, PHF14, IWS1, LAMC2, TGFBI, RACK1, PA2G4, BRD2, DSPP, CST3, NRIP1, KTN1, SNRK, S100A2, EPB41L2, PPDPF, STK38L, KRT18, EHF, CNOT2, ROCK1, JUN, ELF3,
FNDC3A, WSB1, YBX1, KIF5B, PRRC2C, RPS5, RPL30, RPL26, LAMB3, RPL39, CALR, ARPC3, ACTG1, RAB30, PSMA7, GOLGA4, IFI6, S100A6, LIMA1, ARFGEF2, RPS27A, RAN, CBFB, AKAP9, ADAM17

Decreased expression (100):
- MAML2 (mastermind like transcriptional coactivator 2)
- CEMIP (cell migration inducing hyaluronidase 1)
- AGAP1 (ArfGAP with GTPase domain, ankyrin repeat and PH domain 1)
- SDK1 (sidekick cell adhesion molecule 1)
- MGAT5 (alpha-1,6-mannosylglycoprotein 6-beta-N-acetylglucosaminyltransferase)
- IMMP2L (inner mitochondrial membrane peptidase subunit 2)
- PTPRN2 (protein tyrosine phosphatase receptor type N2)
- ZBTB20 (zinc finger and BTB domain containing 20)
- CTNNA2 (catenin alpha 2)
- GPRC5A (G protein-coupled receptor class C group 5 member A)
- FRMD5 (FERM domain containing 5)
- FNDC3B (fibronectin type III domain containing 3B)
- SNTB1 (syntrophin beta 1)
- EHBP1 (EH domain binding protein 1)
- GMDS (GDP-mannose 4,6-dehydratase)
- IFRD1 (interferon related developmental regulator 1)
- NAV2 (neuron navigator 2)
- MSI2 (musashi RNA binding protein 2)
- HNRNPA2B1 (heterogeneous nuclear ribonucleoprotein A2/B1)
- SLC12A2 (solute carrier family 12 member 2)
- NFIA (nuclear factor I A)
- NEBL (nebulette)
- CTNNA1 (catenin alpha 1)
- EXOC4 (exocyst complex component 4)
- USP34 (ubiquitin specific peptidase 34)
- CDK13 (cyclin dependent kinase 13)
- OSBPL10 (oxysterol binding protein like 10)
- NR6A1 (nuclear receptor subfamily 6 group A member 1)
- PTK2 (protein tyrosine kinase 2)
- DLG1 (discs large MAGUK scaffold protein 1)
- SAMD4A (sterile alpha motif domain containing 4A)
- AGO2 (argonaute RISC catalytic component 2)
- CADPS (calcium dependent secretion activator)
- CEMIP2 (cell migration inducing hyaluronidase 2)
- RUNX1 (RUNX family transcription factor 1)
- PRELID2 (PRELI domain containing 2)
- ADNP (activity dependent neuroprotector homeobox)
- VCL (vinculin)
- EEPD1 (endonuclease/exonuclease/phosphatase family domain containing 1)
- SLC2A1 (solute carrier family 2 member 1)
- MBNL1 (muscleblind like splicing regulator 1)
- MAP4 (microtubule associated protein 4)
- SLC2A3 (solute carrier family 2 member 3)
- PTPRK (protein tyrosine phosphatase receptor type K)
- PATJ (PATJ crumbs cell polarity complex component)
- NKD1 (NKD inhibitor of Wnt signaling pathway 1)
- VTI1A (vesicle transport through interaction with t-SNAREs 1A)
- NABP1 (nucleic acid binding protein 1)
- TBL1XR1 (TBL1X/Y related 1)
- SMG1 (SMG1 nonsense mediated mRNA decay associated PI3K related kinase)
- SPTAN1 (spectrin alpha, non-erythrocytic 1)
- MYH14 (myosin heavy chain 14)
- RAD51B (RAD51 paralog B)
- NDRG1 (N-myc downstream regulated 1)
- COBL (cordon-bleu WH2 repeat protein)
- ATXN1 (ataxin 1)
- CTNND1 (catenin delta 1)
- CTBP2 (C-terminal binding protein 2)
- ZSWIM6 (zinc finger SWIM-type containing 6)
- RNF43 (ring finger protein 43)
- ZNRF3 (zinc and ring finger 3)
- GLS2 (glutaminase 2)
- CDK6 (cyclin dependent kinase 6)
- CARD16 (caspase recruitment domain family member 16)
- SND1 (staphylococcal nuclease and tudor domain containing 1)
- NEDD4L (NEDD4 like E3 ubiquitin protein ligase)
- TRAPPC9 (trafficking protein particle complex subunit 9)
- PCLO (piccolo presynaptic cytomatrix protein)
- ESYT2 (extended synaptotagmin 2)
- INTS6 (integrator complex subunit 6)
- EZR (ezrin)
- EFNB2 (ephrin B2)
- TSC22D2 (TSC22 domain family member 2)
- AHNAK (AHNAK nucleoprotein)
- PUM2 (pumilio RNA binding family member 2)
- LRPPRC (leucine rich pentatricopeptide repeat containing)
- PPM1H (protein phosphatase, Mg2+/Mn2+ dependent 1H)
- GOLGB1 (golgin B1)
- PPP4R2 (protein phosphatase 4 regulatory subunit 2)
- CNOT1 (CCR4-NOT transcription complex subunit 1)
- PRKCE (protein kinase C epsilon)
- PELI2 (pellino E3 ubiquitin protein ligase family member 2)
- BBX (BBX high mobility group box domain containing)
- DENND1A (DENN domain containing 1A)
- SLC38A2 (solute carrier family 38 member 2)
- PCSK5 (proprotein convertase subtilisin/kexin type 5)
- NHSL1 (NHS like 1)
- TEAD1 (TEA domain transcription factor 1)
- MICAL3 (microtubule associated monooxygenase, calponin and LIM domain containing 3)
- EGLN3 (egl-9 family hypoxia inducible factor 3)
- HMGA2 (high mobility group AT-hook 2)
- ACTN4 (actinin alpha 4)
- PPP2R5C (protein phosphatase 2 regulatory subunit B'gamma)
- ARID1B (AT-rich interaction domain 1B)
- ARF4 (ARF GTPase 4)
- ARHGAP12 (Rho GTPase activating protein 12)
- TANC1 (tetratricopeptide repeat, ankyrin repeat and coiled-coil containing 1)
- SFPQ (splicing factor proline and glutamine rich)
- ATP1A4 (ATPase Na+/K+ transporting subunit alpha 4)
- METTL15 (methyltransferase 15, mitochondrial 12S rRNA N4-cytidine)
